Organism: Homo sapiens
Source: Enrichr library LINCS L1000 Chem Pert
Set type: genes differentially expressed after treatment with a drug or compound
Resource: https://clue.io/

Up-regulated or higher (82):
SYNJ2, IFRD1, PLPP3, RHOB, TSC22D3, H2BC5, PARP2, EOGT, PROM1, PLAGL1, SWAP70, NAV2, RBP1, H2BC9, MT1F, CDKN1B, XIST, SNX6, CALML5, CSRP2, CCL20, H2BC8, TCF4, RRAGC, MT1X,
PPM1A, BAZ1A, MT1E, BIRC3, AMPD3, CD74, DSC1, IFI27, FOXO3, ZBTB38, CYTH1, MICB, CLC, MX1, SMC1A, NIBAN1, TNIP1, ANPEP, HOMER3, PELI1, TPBG, ZBED1, SELENOP, ZNF91, SYBU,
WEE1, DDAH1, HECA, GPR183, LRRC8D, MAP3K8, F13A1, TNFAIP8, MSX1, LAMC2, KLF10, HCLS1, H1-2, JADE2, PNRC1, PHGDH, NFIB, YKT6, ARG1, TLE4, BCL6, LAMP3, DDIT4, ELK3, H2BC12,
TFPI2, DEFA4, TJP2, SPEN, H2BC12L, PLIN2, LGALS3

Down-regulated or lower (129):
ASCC3, ETFA, HMGN3, EGR2, ANOS1, PCDH9, DCN, TM9SF3, PSMA4, CSRP1, ALDOC, ABCC4, ALDH5A1, HACD3, CCND3, TGFB3, UROS, REEP1, SORD, BEX3, NEBL, YBX3, KRT19, APOC1, FAM162A,
KCNMA1, EDNRA, PFKM, ARF4, XBP1, REEP5, MAGEA3, SERINC5, PI3, DHCR7, CFH, BAG2, MGST2, CIRBP, ODC1, ATP5MC1, GZMA, AQP3, CLU, SPRR3, ENO1, SKIC8, TARP, GNG11, TMEM14A,
SPINK5, PSIP1, PAPSS2, TSPAN13, HIGD1A, CLSTN1, PCP4, SMCO4, HSPB8, CILP, COL1A1, AEBP1, KRT15, PDGFD, APEH, NDUFB5, FPGS, LUM, TM4SF1, KRT13, GALNT7, SREBF1, ATP5MF, ERMP1, MAL,
SEMA3C, DHCR24, CEACAM7, WSB2, HLA-DQA1, DBI, DENND2D, KRT6A, TMX2, ACAA1, TSPAN4, SLC2A1, MRPL20, CNPY2, S100A10, ECHS1, CYCS, LAPTM4B, PDE8B, PTGDS, AGR2, SCD, RER1, GALE, COL11A1,
MRPL3, CRABP2, NLGN4X, CD24, HSPA1A, CKB, ABLIM1, S100A7, SNAPC5, PFKP, CFD, PCCB, ABCG2, CLIC3, LY96, STXBP1, DUT, GTF2A2, MMP12, HLA-DQB1, AKR1B10, PLN, S100A4, CTSK, PPIC,
KRT4, FAH, ITGB5, S100A9

Set: LJP006 SKBR3 24H-A443654-0.12
